Organism: Homo sapiens
Source: Harmonizome dataset Tahoe Therapeutics Tahoe 100M Perturbation Atlas
Set type: drug perturbation
Association: gene-drug perturbation associations by differential expression of gene following drug perturbation
Measurement: gene expression by RNA-seq

Increased expression (100):
LAMB3 DHRS9 ERO1A CD55 IGFBP3 TPT1 F3 RABGEF1 KLK10 MBOAT2 NDRG1 FTH1 MUC17 LOC112694756 MPRIP RPL35A WSB1 TMBIM1 MXD1 PLEC SF3B1 SEMA3B ATG16L1 EIF4H CSTB
BNIP3L GFPT1 KIRREL1 OPTN AHNAK2 BZW1 HLA-C INPP4B KCNK1 FAM13A LMO7 RPL34 PPARD BHLHE40 SLC2A1 LASP1 ERGIC1 GUK1 IFI6 CEACAM5 NHERF2 NPSR1 INPP5D INSIG2 RPL41
PDXK CD164 GCNT3 HSPA8 DPY19L1 SACK1A JUP PEAR1 SCFD2 PRRC1 SULF2 PLEK2 HELZ ARF1 FERMT1 GNPDA1 INPP1 ITPR3 EFNA1 NUP58 MXI1 FN1 EGR1 SMC3 TINAGL1
SRPRA CD68 RCOR1 LIMA1 ENO2 CLINT1 SEMA4B DDIT4 SEC24C RAP1GAP2 S100A4 DSC3 LAMA5 BRWD3 CAMK1D S100A11 RAB5B SERPINE1 SEC61G ERI2 SP100 WDR45B ANXA2 ARHGEF10 GBE1

Decreased expression (100):
UBC, GAPDH, AHNAK, TMSB10, VIM, POTEF, PABPC1, SMURF1, ITGA2, ASPH, TXNRD1, DOCK5, ITGA6, SMAD3, RPS27A, PSD3, APLP2, S100A10, PCBP2, HSP90AB1, EGFR, EFNA5, RTN4, MAP4K4, LDHA,
YWHAZ, LMTK2, BAIAP2L1, PTMA, KRT8, GLS2, SPTBN1, PRRC2C, TPM3, UACA, DCBLD2, SQSTM1, CAPN2, CAB39, VCAN, EZR, SLC38A2, MYOF, FOXO1, FLNB, ARHGAP42, SDC4, EMP1, ARL6IP1, RAB10,
MED13L, CDCP1, TOP1, ARPC1B, VMP1, CTNNA1, APP, JMJD1C, AGAP1, HSPA5, ETS1, ASAP1, CORO1C, ASAP2, FNDC3B, SKAP2, EIF4A1, ARHGEF12, VCL, EEF2, PTPN12, TGM2, RHEB, SLC20A1, IPO7,
TM4SF1, PTK2, RBM25, ARHGAP26, NAP1L1, MYL6, PARD3, NPM1, NCOA3, NEK7, EIF1, FGD6, CTNNB1, DDX60L, KTN1, PHLDA1, ZEB1, EIF4G2, RALGPS2, HSP90B1, MYH9, TPM4, TBC1D8, USP34, SOS1

Gene set: Abiraterone acetate_AsPC-1
Abiraterone acetate perturbation in AsPC-1 cell line (Tahoe Therapeutics)
